Set: BRD-K38144109_-666_HT29_6.0_h_10.0_um
Species: Homo sapiens
Database: Harmonizome dataset LINCS L1000 CMAP Signatures of Differentially Expressed Genes for Small Molecules
Set type: small molecule perturbation
Association: gene-small molecule associations by differential expression of gene following small molecule perturbation
Measurement: gene expression by L1000 assay

Increased expression (22):
IRS2, SLC2A3, FADS1, SCD, BAG3, IDI1, LDLR, TSPAN8, HMGCS1, ME1, SERPINE2, FOLR1, AGR2, MSMO1, CYP1B1, SRPX, TFPI, 1060P11.3, INSIG1, CYP51A1, DDIT3, HERPUD1

Decreased expression (10):
- CLCA4 (chloride channel accessory 4)
- COL4A5 (collagen type IV alpha 5 chain)
- EGLN3 (egl-9 family hypoxia inducible factor 3)
- IFITM1 (interferon induced transmembrane protein 1)
- MAN1A1 (mannosidase alpha class 1A member 1)
- PPOX (protoporphyrinogen oxidase)
- RGS5 (regulator of G protein signaling 5)
- TRPS1 (transcriptional repressor GATA binding 1)
- XIST (X inactive specific transcript)
- ZNF395 (zinc finger protein 395)
